Ep300 KD mouse GSE18383 sample 1746
Mus musculus, Enrichr library Gene Perturbations from GEO

Study: GSE18383
Set type: genes differentially expressed after knockdown, knockout, mutation or overexpression of the named gene
Resource: http://www.ncbi.nlm.nih.gov/geo/

Up-regulated or higher (272):
1600029I14Rik, 1700123K08Rik, 2010320M18Rik, 2610005L07Rik, 2810047C21Rik1, 2900052L18Rik, 2900057H02Rik, 2900097C17RIK, 4732416N19Rik, 4732491K20Rik, 4833411C07Rik, 4930430O22Rik, 4930431C11Rik, 4930535I16Rik, 4930542C16Rik, 4930544G11Rik, 4930553P18Rik, 4930564D02Rik, 6030427F01Rik, 6820431F20Rik, A2m, A730034C02, Abca1, Abca4, Acox2,
Acsm1, Adam21, Agpat2, Alas2, Alyref2, Angptl3, Ankrd45, Ano3, Anxa4, Aqp1, Arhgef2, Arl15, Atcay, Atp1b2, Atp6v0a1, AU015603, AU041480, Avpr1b, Bank1, BC020402, Bpnt1, Bsg, C230072F16Rik, C230079E05Rik, Cabcoco1,
Cabp7, Hpca, Cacng3, Calml4, Capsl, Card10, Ccl5, Cd38, Cd59a, Cd70, Cd74, Cd99, Cdkn1c, Cfap161, Cfap263, Cfap52, Cfap65, Cfap91, Cfap97, Chrm3, Cimip5, Cish, Cldn2, Clic6, Cnn1,
Col8a2, Ctf1, Ctxn3, Cwc25, Cxcl5, Cyp20a1, Cyp2s1, Cyp4f16, Ddit4, Decr2, Dlg2, Dmkn, Dnali1, Dnm1l, Dppa5a, Drc12, Drc2, Dusp28, Dydc2, Dync1li1, Dynlrb2, E330022O07, Ecrg4, Efhc1, Lbp,
Eml2, Enpp2, Erap1, Erdr1x, Evx2, Exoc3l4, Exoc6b, Exosc3, F5, Folr1, G530011O06Rik, Gabra3, Gh, Gm13238, Gm13872, Gm17546, Gm19544, Gm19605, Gm2090, Gm2223, Gm3912, Gm9861, Gpr18, Grin2a, Gsta2,
Gucy2e, H2-Eb1, H2-T24, H3c2, H3c7, H4c3, H4c8, Hba-a2, Hbb-b1, Hdc, Hemk1, Hoatz, Hspb1, Hspb6, Hyal3, Ids, Igfbp2, Il31ra, Inka2, Ins2, Isl1, Isyna1, Itgb4, Jmjd4, Jrk,
Kcnab2, Kcne2, Kcnh7, Kcnj13, Kctd16, Kif15, Kif9, Kl, Krt18, Laptm4a, Large2, Lbhd2, Lhfpl5, Lix1, LOC100045796, Lrrc23, Lrrc34, Magix, Mal, Max, Lpcat4, Mesp2, Mlf1, Ndst4, Net1,
Ngp, Nmbr, Noc3l, Nprl3, Nt5dc1, Nudt21, Odad2, Orai3, Mia, Otos, Otx2, Parva, Pcolce, Pcp4l1, Pfkfb1, Pfn1, Phf21b, Pierce1, Pisd, Plekhh1, Plekho1, Plekhs1, Pltp, Pon3, Pphln1,
Ppp1r36, Ppp4r4, Prelp, Prl, Prlr, Prr32, Prr5, Ptms, Pym1, Rab20, Rab5c, Rad1, Rasgrp1, Rec8, Reg4, Reps2, Rsph1, Rsph4a, S100a9, Scd2, Sdf2l1, Serpinb1b, Sgms2, Slc13a4, Slc1a1,
Slc25a45, Slc2a3, Slc4a2, Slc4a5, Slfnl1, Smim5, Sod3, Sostdc1, Spint2, Spmip6, Spn-ps, Steap1, Stra6, Sult1a1, Syngr3, Syt10, Tasor, Tbc1d9, Tfrc, Tgtp1, Them6, Thrb, Tmem212, Tmx4, Tnni1,
Tpgs1, Treml6, Trp53rkb, Trpv4, Tspyl1, Ttr, Twf1, Txnip, Ube2g2, Vamp1, Vamp3, Vwf, Wdr27, Wdr47, Wdr86, Wfdc2, Wfdc5, Wnt11, Zfp146, Zfp395, Zic1, Zic3

Down-regulated or lower (327):
Gm4432, 5930422O12Rik, 2900084O13Rik, Zfp760, Zfp317, Tent5a, Casp8ap2, 4833441D16Rik, Tmt1a2, Xlr4c, 6330436F06RIK, D030041H20RIK, A930004J17Rik, Mpeg1, LOC548102, Nuak1, BB211804, Ccl6, AU022229, Prss39, Astn2, Lrp6, Lcorl, 9630021D06RIK, 9430064K01Rik,
C230037E05RIK, 2900064B16Rik, Arid4a, 5031426D15Rik, Npy2r, D530037H12Rik, 2900006B11Rik, D9Ertd306e, 4930483K19Rik, 9630002A11Rik, 2310035P21Rik, Elovl2, 4932433N03Rik, Acap2, Hecw2, C76876, Zmat1, 5730407M17Rik, Kcnt2, Irs2, Cga, Gm19816, BB166591, 2010109K09Rik, Spp1,
Fat4, Marchf1, Kdm4d, Sobp, 3930401B19Rik, LOC552873, Adcy8, 5830443J22Rik, Pde4d, Ptov1, Gdf10, 2610021A01Rik, Tanc2, Prkg1, Mfsd6, Alcam, BB070754, Mdga2, Mcf2, 2310026I22Rik, Fbxl5, 4733401A01Rik, Atg4c, Pde9a, 6720407P12Rik,
Ccl9, Mical1, Slc16a7, Gm10010, Usp53, Zfp263, Hmgcll1, Zbed6, D230021J17Rik, Arsj, Rps4l, 5330439K02Rik, Gpr34, Fbxl18, 2900012M01Rik, E430010N07Rik, 2310067E19Rik, Zfp804a, AA914427, 9030425P06Rik, Thoc1, Bmper, Smarca1, 4930488L21Rik, Syt16,
Popdc3, A830010M09Rik, 4732496C06Rik, 9530059O14Rik, 9030425L15Rik, D130084N16Rik, Nrp2, Gpr101, GM19773, Amy1, C030011L09Rik, DXErtd242e, Grp, B430007K19RIK, Glis3, Zfp626, Trim66, Phactr1, AI314604, 9630010G10Rik, Mndal, 5830474E16Rik, D9Wsu90e, D5Ertd798e, LOC100505062,
9630019E01Rik, C77614, Otud1, Ftx, Sox8, AI464196, A230055J12RIK, Gm8203, Tex47, Dgki, Ecscr, 5730416O20RIK, Col5a2, Samd12, Irag2, Pou4f3, Sowaha, Art2b, A130064L14RIK, D15Wsu126e, D1Ertd704e, Ppig, AA986715, 2310047K21Rik, 4732423E21Rik,
D6Ertd527e, A930035E12RIK, Flvcr2, Creg2, 4933404I11Rik, D2Ertd612e, A730059M13Rik, AA415038, 5930405F01Rik, D1Ertd564e, Mal2, B430203I24Rik, Adgra1, Wnk1, Ep300, Tes3-ps, 8030445P17Rik, 3110080E11Rik, 9330109K16Rik, LOC75771, Ncapg2, LOC100505027, 9430040K09Rik, Gm5879, Grip1,
Zeb2, Zfp280d, E330018D03RIK, Rai2, Mageb16, Ctla2b, MGC7817, 4930456J16Rik, Hey2, Zfp11, Gm16489, Ago2, Ccnb2, 2210406O10Rik, A830091E24, C80258, Ovgp1, 5830411K21RIK, Synpr, 9930017N22Rik, D230019N24Rik, Zfyve16, Dtnb, Ccdc59, AI605517,
2300010F08Rik, Tmem178b, Speer4a2, AU018552, AU042950, Rlbp1, Robo2, Lrrc58, AI317158, Rnf169, Tnpo3, B430316J06Rik, D430013B06RIK, Hmgn5, 2810043O03Rik, Cd86, Nav3, AI448984, C77068, 2610027H17Rik, AL023051, Itgb8, Tenm1, Mamld1, Gm3556,
Mindy3, Ywhaz, Nr2f1, 9930031P18Rik, Dmxl1, Grm5, 2810427A07Rik, Asxl3, 6330415B21Rik, Plcxd3, Tox3, Fut9, 2310040G07Rik, Slitrk2, 2510016G02RIK, Dnajb14, D15Ertd509e, Crim1, D10Ertd761e, Raph1, 2900022M07Rik, Trem3, Cd33, Rspry1, Pank3,
Ddx4, Efcab7, Sgcd, LOC552904, Msantd2, 6430537I21Rik, Csmd2, 6030451C04Rik, LOC552876, 130004C03, Enpep, 9630050E16Rik, Klhl13, A430081F14RIK, Lrif1, D130051D11Rik, Sycp3, C130079B09Rik, Mei4, Cpap, Mir100hg, A230058F20Rik, Tnfsf9, B930093H17Rik, E330037M01Rik,
2810019C22Rik, A230103L15Rik, Ythdc2, D5Buc30e, Gm10700, A530017D24Rik, 4933417C20Rik, D230040A04Rik, B3galt2, E030024N20Rik, C130051F05Rik, 9130004J05Rik, Brinp3, D4Ertd76e, Hpgd, Or11h4, 6720427H10Rik, Gm7072, 9330159F19Rik, A530058O07Rik, Dbx2, GM20120, A430103D13Rik, 9530086O07Rik, 3110047M12Rik,
LOC552908, Ces1e, Cox8b, AU021025, Tafa2, A130010C12Rik, 9330199C07Rik, LOC100043315, 3830408C21Rik, Luzp1, Lrp1b, Fbn2, 2610030P05Rik, Atf7ip, Etos1, 5330421F21Rik, Srrm4os, 4930488N24Rik, Wsb1, 2810040C05Rik, 4832406H04Rik, AW046287, Cbln4, Pcdhb20, Rspo3,
Gm4274, C030044O21Rik
